MGS442 Human left ventricle ischemic cardiomyopathy failing v healthy GSE76701
Homo sapiens, Enrichr library SysMyo Muscle Gene Sets

Study: GSE76701
Set type: genes differentially expressed in disease samples or models against controls
Resource: http://sys-myo.rhcloud.com/

Down-regulated or lower (42):
MARK3 ADH1B FKBP5 MRC1 VSIG4 CYP4B1 AASS PID1 MS4A4A CHAC2 ALOX5AP MAMDC2 PLCXD3 RNASE6 PIR POPDC3 TMTC1 PALLD CSDC2 BID TMIGD3 NID1 GRB14 F13A1 ITGAM
TIMP4 MLIP EVI2B CD163 ST6GALNAC3 CPM SLC2A1 PPM1B FKBP1B RNASE2 C1QC ACSS3 LYVE1 PIERCE2 C1orf162 HCLS1 CCNQ
